Silenced gene: RPL32
Species: Homo sapiens
Database: CM4AI KOLF21J CRISPRi Gene Perturbation Atlas, Harmonizome

Up-regulated genes (190):
AAMDC, ABTB3, ADAMTS8, AKAP1, AKR1B1, ALKBH2, ANKRD46, ANTKMT, AP4E1, ARHGAP23, ARHGEF15, ARID4A, ARL15, ATG13, AUP1, BANP, BICDL1, C15orf61, C5orf47, CA13, CADPS, CAMKV, CATSPERG, CCDC107, CCN2,
CDK5R1, CDS2, CENPQ, CEP85, CNKSR2, CNTRL, CPAMD8, CYFIP1, CYP11A1, DGKB, DHDDS, DMAC2L, DNAH9, DNAJA3, DNPEP, DOCK2, DRAM1, DYNC2I2, EGF, EMC1, EPHB1, ERGIC1, ERV3-1-ZNF117, FAM120C, FBXO41,
FILIP1L, FRMPD4, FXYD1, GLE1, GOLPH3, GOSR2, GPC1, GRB14, HACL1, HMCN1, HSPA1B, IFNAR1, IFRD2, IGSF3, IL7, INPP5D, INTS14, IPMK, ISOC1, KANK2, KATNB1, KIAA1614, KIF1C, LAMTOR3, LARS2,
LCP2, LIAT1, LOC124904942, LPIN1, LRFN4, LRRC14, LRTM1, LTBP4, MAD2L1BP, MAK16, MAPK14, MCTP1, MED27, MEGF11, MOSPD1, MRPL15, MYRFL, NBPF12, NLGN2, NME6, NPIPB5, NPY1R, NUDT2, OLFM1, P3H4,
PANX1, PARP4, PCCA, PCOLCE, PDE9A, PDGFD, PEX2, PHF8, PHYH, PIAS3, PIGS, PIK3R2, PITPNC1, PLEKHA6, PMFBP1, PNPLA8, POLA2, POLR2M, POU6F1, PPP1R16A, PPP6R1, PTCHD4, RAB26, RCN3, RECQL5,
RGS5, RIOX1, RMND5B, RNF212, RNH1, RPP25L, RPS6KL1, RSBN1, RUFY2, RUNX2, S100A6, SAMD12, SEC14L2, SEC62, SIK2, SKIC8, SLC24A2, SLC25A38, SLC25A51, SLC35F5, SLCO3A1, SLX9, SMPD4, SNX13, SOS2,
SPDYE2, SPOCK1, SRD5A3, SRF, SUSD1, SYT12, TACR3, TASOR2, TBC1D23, TBC1D32, TCEA2, THBS4, TIGAR, TM2D2, TMED5, TMEM163, TOX4, TRAM2, TRANK1, TRIM38, TTL, TTPAL, UBR5, USP20, UVRAG,
VAMP8, VPS33A, YJEFN3, ZBTB8A, ZC3H7B, ZDHHC14, ZFYVE16, ZMAT1, ZNF124, ZNF142, ZNF414, ZNF605, ZNF69, ZNFX1, ZSCAN2
